Organism: Homo sapiens
Source: Harmonizome dataset NIBR DRUG-seq U2OS MoA Box Gene Expression Profiles
Set type: drug perturbation
Association: gene-drug perturbation associations by differential expression of gene following drug perturbation
Measurement: gene expression by RNA-seq

Increased expression (857):
RPS4X, RPL19, RPLP1, MT1E, RPL37, RPLP2, MT2A, RPL38, GNAS, VIM, RPL4, RPL31, RPS21, RPL32, RSL24D1, RPL7, NME1-NME2, RPL12, RACK1, RPL9, CD63, ANXA2, RPL27A, RPS13, RPS6,
COTL1, MYL12B, UBA52, S100A10, TPT1, RPL23, RPL35, HSPA2, RPS8, YBX1, RPS20, NBEAL1, COX6A1, SERF2, EIF1, TMA7, RPL27, RPL13A, RPS24, TMSB10, RPS11, RPL5, RPL3, RPS10, RPS23,
EEF1D, RPL7A, EIF3L, RPS27A, RPSA, RPL14, PFN1, TNF, OCIAD2, RNASE1, SH3BGRL3, TIMP1, CTSB, RPS17, GSTP1, PFDN5, MDH2, EEF1A1, RPS3A, TMBIM6, RPL15, EIF3K, RANBP1, RPS16, PSMB4,
RPL28, COX4I1, RPL36, RPL8, S100A11, P4HB, RPL34, RPL22, BTN3A3, RPL30, FAU, RPS15, RPL26, FTL, CSNK2B, FTH1, TUBA1B, PRDX5, ATP5MC2, TXNL4A, ATP5F1E, NPC2, RPS29, RPS2, EEF1B2,
RPS9, SFTPA2, SNRPD2, HLA-B, RPL23A, IRAK1, SLC25A3, ATP5F1B, FKBP1A, S100A6, RPL36A-HNRNPH2, TYMS, COXFA4, RPL18A, RPS18, PDIA6, FN1, CYB5R3, XAGE1A, TMEM147, PPP1R14B, CD81, B2M, PFDN2, LDHB,
TPM2, PEBP1, SELENOW, RPS7, MZT2A, SPARC, ARPC2, TNFAIP3, CHCHD2, RPLP0, RPL41, BOLA3, GAPDH, OST4, NDUFB9, SLC25A5, NACA, DBI, ELOB, RPL11, SLC25A39, BRK1, MZT2B, EIF3H, TAGLN,
SSR4, HDGF, GPX4, DRAP1, RPN2, ERGIC3, MRPL13, RPS5, IMPDH2, TAGLN2, CSDE1, ARPC1B, HSBP1, RHOA, MYL9, HSP90AB1, PABPC4, C19orf33, PEA15, CD99, PSMB3, UQCRH, PSMD2, TLE5, RPS3,
UQCRQ, DDOST, COX7C, COX7A2L, COX5A, TRMT112, RPS27, MTCH1, RPS25, MT1X, CST3, PCBP2, TXN2, HMGA1, COX6C, PABPC1, ZNF90, RPS28, CLU, ITGB5, HLA-C, NOP53, CCNI, NME4, FXYD5,
NDUFB2, TGM2, MYL12A, PSMA7, C12orf75, CSTB, SPCS1, NME1, RPS15A, RPL6, CXCL3, NAP1L1, YWHAB, EIF4G2, RPL39, NDUFB8, AHCY, KDELR2, NENF, CD44, ATP5F1C, RPS12, MFAP5, CIAO2B, CDK2AP1,
S100A2, PPIB, FSTL1, PGK1, TMED10, EIF3F, HSP90AA1, PSMB1, PPA1, UBL5, TAF10, RPL10A, RPL29, CD9, UXT, NDUFC2, COX6B1, LY6E, POTEF, SLC25A21, TXNDC5, MBOAT7, ELOC, DGUOK, PIGT,
PIM3, TMEM256, ATRAID, SLC2A4RG, COL4A2, TMED3, ATP5MG, HLA-A, CANX, HINT1, PPT1, NDUFB11, CUTA, NR4A2, ATP5PF, PSMB7, CERS2, MCFD2, VTI1B, UBE2E3, CSF2, UFD1, SNU13, RNASEH2A, IFITM3,
PSMB2, RCAN2, EFNA1, ERP29, TMED9, EIF3D, RPL17-C18orf32, HNRNPA1, PRDX4, ABHD14B, BCAP31, SPCS3, NUTF2, ATP6V1G1, HNRNPUL1, PAGE2B, EIF3C, CD59, ANXA1, CALM3, ICAM1, CTDNEP1, RPS26, VEGFB, ANXA5,
RPS19, TKT, SELENOH, EMC10, APH1A, LIMK2, FLII, RPL35A, TXNDC17, EEF2, CALM1, NDUFC1, NUDT5, MYH9, TSPO, MDK, DSTN, LTB, SRPX, C5orf46, RAB5C, DMKN, ATP5MF, PCLAF, PCNP,
MT1H, ITM2B, NDUFAB1, ASPH, PHB2, SDHB, NDUFS3, CD151, PDIA3, GNPDA1, PSME1, ITM2C, PLOD3, CAPZB, GHITM, CXCL8, TMEM219, B4GALT2, FBL, CNN3, FBLN1, HCFC1R1, PDCD5, KRT6A, MTCH2,
ENSA, SERPINE2, TMEM123, MAZ, ADAM9, GNAI2, BSG, LAMP2, SOD1, RAD23A, VSTM1, COPS6, PDIA4, SERPINE1, GGH, COMT, LAMP1, GLIPR1, RPL18, NUDT21, KISS1, DDTL, NDUFA6, VDAC2, PLP2,
CCL2, NDUFS6, TUSC3, CLTB, MRPS15, GANAB, TOMM7, PDHA1, COL6A1, ATP5ME, SMDT1, CRTAP, MSN, UQCRHL, TBCB, SLC30A1, ITGA3, MRPL33, ERO1A, BLOC1S1, SSRP1, GDI1, FKBP3, ASAH1, RPA3,
PTN, AKR1B1, APLP2, MTHFD2L, POLR2G, CYTL1, EMD, CNIH1, CCZ1B, SRP14, CHORDC1, ATRX, PRDX3, ATP5PD, CSRP1, TAF6, CALU, NDUFV2, IER3, NPM1, ARF4, NCK2, SELENOF, BEST1, FLOT1,
PSME2, SLC25A6, NDUFB4, ZNF669, C12orf57, CFH, CTTN, QSOX1, AGPAT1, GTF3A, KDELR1, APRT, MFGE8, SKP1, NDUFS5, LSM3, LSM4, AXL, HEXA, CYB5A, ATP6AP2, PSMA2, SVIP, SERPINA1, HSP90B1,
AP2M1, GNG12, SNX3, PRKCA, TADA3, REEP5, PTMS, NDUFC2-KCTD14, LRRC75A, CRCP, CLSTN1, C1QL1, IDS, HBA1, DNPEP, NQO1, MMP9, CCT5, PSMD4, ETHE1, FKBP1C, OAZ1, CD164, MTA1, MT1G,
PRDX2, PRMT1, PTPRF, RTN4, NSA2, LOC102724428, PYCR1, MPRIP, TMEM230, SEC61G, MYL6B, PGRMC1, BANF1, RPL21, NDUFAF3, NME2, SNRPF, ATP5IF1, TMEM54, IGFBP7, PTX3, LAMC2, ETFA, KLF10, RNF11,
FLNA, ATP5PB, POGLUT3, TINAGL1, CMTM6, APP, RTRAF, MFSD2B, MDH1, ZNF420, TPGS2, PMS1, THY1, IL32, LAPTM4A, ST13, MOSPD3, RNF103-CHMP3, COMMD6, THBS1, MAGEB2, TMEM14C, ATP1A4, GPN1, CAPN2,
TEX261, PEPD, TMED4, PCBD1, ILF3, ACTN1, TPM4, FBN2, RWDD1, ARPP19, FOXM1, UBE2D3, CMPK1, PYURF, ZCRB1, GPAA1, CIB2, WDR1, RUNDC3B, VAT1, UROD, PON2, ACTG2, AP3S1, CLNS1A,
PRELID1, EMC3, LAMTOR1, UFC1, ZDHHC2, CCT3, A2M, TWSG1, FLOT2, STMP1, PROCR, DKK3, SAP18, ISCU, KCNH8, ECHS1, LGMN, TM7SF3, TFE3, NBDY, COL4A1, CTSC, EIF3M, EI24, PLOD1,
RAB1B, SOD2, PSMD7, IFI27, C1QBP, ACTR1B, WDR45B, HSD17B12, PRKAR1A, ALCAM, TMCO1, NACA2, PSMA5, CNPY2, NDUFB6, MCUR1, HEBP2, SPOCD1, YBX3, ADSL, CNN2, ARF1, WSB2, PRCP, CAMK2N1,
BEX3, TALDO1, LMAN2, MPC2, COLGALT1, CSAG3, SRMS, POLE4, GRN, VPS29, PPIC, TOMM20, FKBP10, CDK16, CYSTM1, MATN3, TPI1, RFNG, CIAO2A, COPS8, HNRNPDL, ILK, CCT8, APMAP, EIF4B,
GTF3C6, DYNC1I1, LMNB2, KRT17, SSR3, SEPTIN2, TMX1, ZNF185, EPB41L2, NDUFA1, CAMLG, SYPL1, EIF2D, KIF1C, HIGD2A, UCHL3, RPIA, SPATS2L, LSM5, CCT4, BID, UBB, USF2, ITGB1BP1, PCOLCE,
TRNP1, RAI14, PAGE2, EMC8, SLC75A1, BAG6, SPANXA2, CCDC14, SRI, HYOU1, NDUFA12, TMEM59, YWHAZ, MSANTD3, COX17, SET, SUSD5, FAM133B, LAMB1, TRAM1, NHSL2, NAXE, TMEM98, TMED2, RCN1,
HEXB, EMC1, OSTC, RAI1, MIS18A, EFEMP1, SARAF, ANXA3, CCDC124, SPTBN1, CAVIN1, EEF1G, SUMF2, SSR1, SYP, VDAC1, LTAP1, COPE, ITPK1, NSD2, GNB1, CREG1, IFI6, TFRC, SLC25A23,
PDCD2, AKT1, MYCBP, AIDA, GUSB, PPIA, EBNA1BP2, SELENON, ARHGDIB, UQCRB, APEH, PPP1R2B, GCSH, NT5DC2, CRIM1, LARP6, SLC41A3, DAZAP1, CPNE2, CDK4, MELTF, IFNGR2, MRPL21, EDIL3, NPRL3,
ANXA10, ATP6AP1, PPIH, TIMP2, MGST3, FAM162A, COL6A3, CETN2, CMTM7, PAPOLA, EIF2AK1, ACADVL, ATP6V0C, MGAT4B, SLC25A37, BTBD1, BAG1, SLAMF9, ZFP82, PDCL3, S100A9, PSMA3, BZW2, MEX3D, CCT6A,
VMA21, CBX3, RFTN1, GOLGA7B, ADGRA2, TUBA1A, CPE, NONO, COPS7A, FSCN1, SUCLG1, ZNF358, TMEM158, TMED5, TAFA5, LYPLA1, TM2D3, AHCYL1, MAP1LC3B, IL6, CAV1, RAB13, MAOB, TPP2, UBE2E1,
IFITM2, CYP7B1, BUD23, SLIRP, NCAPG2, VBP1, PXDN, SEC23A, ACD, ECE1, PSMC4, PXMP2, DNPH1, TPD52, IMMP2L, MTHFD1, ADIPOR1, YY1, NCS1, GALNT15, TM2D1, DHCR24, TMX3, SFRP1, CACYBP,
BCL2L2-PABPN1, GSTM3, ARF3, TENT2, GLG1, BCAP29, COX5B, TMEM126B, MPZ, RBMS2, VAMP7, CDC45, SAAL1, UXS1, ZNF699, OAF, CNRIP1, ACKR3, DCTN3, PTTG1, AGA, ARPC3, SCARA3, SUB1, PSPN,
GLO1, DNAJC25-GNG10, TAF1D, RAN, PRSS2, SERPINB7, CT45A8, AMFR, DGKZ, AKR1A1, GPX1, CD68, BTG3, MMP3, SEC11C, ACTR10, P4HA1, PAIP1, C18orf32, FLNB, SRGN, CAPNS1, TMEM258, TCP1, TRIR,
SLC36A4, TCF7L1, KIFC3, BCL7C, SLC25A43, DUT, DVL1

Decreased expression (1623):
TUBB4B, METRNL, MRPL14, DHRS2, HSPA1A, FADD, MEPCE, CENPM, MYEOV, SF3B5, COMMD5, REXO2, SMIM12, RANGAP1, SPPL2A, DNAJB1, UBE2C, CCDC167, DTYMK, PDXK, CMTM3, UQCC3, POP7, C19orf81, NNMT,
ATG101, SDHAF2, DOK1, SDF2L1, SLC35F6, KRT10, KCNN4, MRPS34, LSM7, TRAF4, CSNK1D, AURKA, CENPF, INTS5, DRC4, B3GAT3, BCAR1, CDCA3, GPRC5A, BIN3, DNAJA1, PGRMC2, TFIP11, PSRC1, LAMTOR4,
ID3, JMJD6, HJURP, CDCA4, GRWD1, TNFRSF1A, MRFAP1, ASB6, FHOD1, PSMG3, C1orf198, PMPCA, SAP30BP, C14orf119, RRP1B, ISCA2, CITED2, NOL12, PRPF4, SERTAD1, SAFB, SDF2, EMILIN2, PHLDA3, YDJC,
TACC3, DAPK3, PEX14, TMEM208, FZD2, SRRM5, CANT1, SCAF1, POLA2, MED6, JUND, FRMD8, MOGS, MRPL41, PLK1, KRTAP2-3, SLC52A2, ID1, RPS19BP1, SNRNP70, HYAL2, TSPAN5, EIF4A3, TOM1, OXLD1,
CLPTM1L, MCM6, MOB2, SRSF7, METTL1, CCN2, MCL1, MCRS1, DYNLL1, MIEF2, SUV39H1, MRPL58, COA3, DUS2, CYBC1, TACO1, POC1A, SREBF1, MYL6, ZNFX1, TRIP6, MRPL12, PIGBOS1, RPP25L, ALDH1B1,
CHMP6, CYREN, RPUSD2, XPO1, AP2S1, JPT1, FES, MELK, BRAT1, CCDC12, ATG4B, WBP1L, KIFC1, IRF2BP2, NIT1, ARPIN-AP3S2, GET4, TWNK, SAP130, AFG3L2, RTCB, PARP2, CDCA8, MRPL20, SMIM29,
DDB2, LRRC14, RRP36, GPAT4, SLC39A3, MRPL16, TRPC4AP, NOP16, PFDN1, GEMIN7, MVK, SPSB2, GSDMD, SLC38A2, TRIM56, POGK, ARID1A, SAC3D1, CACFD1, EGLN2, UBAP1, ARHGEF19, KAT5, MCM3, RBM5,
NSUN5, PLCD1, TMEM37, INTS9, CDC6, SNRPA, PPY, MRPS17, MRPL57, DNAJC9, MRPL30, DNAJB12, CENPX, RGS3, ZMYND19, PAQR4, VEZF1, APBB1, CLDN4, EXOSC4, ANKRD11, KEAP1, GINS2, MALSU1, MIGA2,
HNRNPAB, RAB8A, HAUS8, DHX38, NINJ1, SRRD, ARVCF, ISG20L2, ABCF3, PAF1, CCDC137, NLRP2B, MAPK1IP1L, NDUFS2, PDRG1, MAGEF1, GTPBP2, PLCXD1, CCNE1, SOX9, SSNA1, SACK1D, CYB561D2, DEGS1, N4BP1,
PACSIN3, XPC, AP1M2, MRM2, RRM2, ARL4C, PSMD3, NUP62, FZR1, TUSC1, TIMM23, PPAN-P2RY11, FDXR, PTCD1, TAF7, TMEM223, SPATA33, VCP, PLEKHG3, DYNC1LI1, MUL1, MKI67, CHAC1, TMEM177, CARHSP1,
RRP7A, POLR2D, SDHAF1, HMGCS1, HERPUD1, PDF, HEXIM1, NTMT1, TLK2, TIMM10B, TARBP2, RASSF7, CCDC85B, CHMP7, ACOT1, MSRB1, TIMM8B, MAP7D1, RABIF, GTPBP3, TNRC18, PLPP2, VPS25, TNFSF9, ANKRD13D,
NECAP2, TUBA4A, SLC25A19, WRAP73, RAB34, ZNF749, MRPL36, PJA1, CASP3, SRSF5, BMS1, FTSJ3, SPEG, LRRC8A, CENPA, TMEM203, EIF2S1, EIF6, PRMT2IP, DDIT4, SRXN1, LUZP1, EXTL3, PDZD2, INTS14,
AP4M1, ZNF593, TRAIP, CKAP2L, NF2, SNX8, PRR14, PITPNB, PLIN3, EEF1AKMT4, PPIE, CBX2, HACL2, SNW1, PROSER2, PPP6R1, DDX41, LENG1, DTX2, POMGNT2, APEX2, PHAX, CHD4, SMG9, CDC20,
EIF4E2, MAGED4B, HSD17B4, MRPS11, FAM20C, PIF1, WDR73, HMOX1, IKBKG, MVP, DDX17, THAP7, EFNA4, HNRNPD, COA4, SMARCB1, SLC12A7, GNB1L, CDC42EP4, PCIF1, MARCKSL1, POLR3H, MGME1, DGCR8, LSM10,
BMP4, MFAP1, SAV1, KNOP1, TEDC1, MTG1, MIEN1, LMCD1, ALKBH4, MED10, VANGL1, DERL2, SCO2, PPP1R13L, FARSA, RNF34, NPR2, CARD10, PKNOX1, CCDC102A, DMAC1, ZNF579, CDC25C, OGDH, PLEKHF1,
LAYN, DLGAP5, PHF23, RND3, DYSF, CHCHD1, OGFR, FAM53C, A1BG, SCAND1, DDX24, LLPH, GSK3B, RPAP1, PRPF19, ARHGEF39, TIMM22, TANK, PUF60, ZCCHC24, USP22, MON1B, PTRH1, NFKBIE, JAGN1,
EPHA2, BRF2, IRS1, IRGQ, ARMC7, KLHL25, L3MBTL2, TOP2A, GPN2, HMOX2, PRPF6, KBTBD2, GGA3, CSTF1, PHF5A, ZXDB, TAF11, PYM1, EPHB3, PRAME, CEBPG, CCNL2, RNF26, ARFIP2, AP5B1,
GEMIN6, THAP11, CAPN10, ROCK2, MRPS2, AXIN1, TGFBI, NSDHL, NAT14, FAM120B, TRIM16, TP53BP1, JADE1, MBLAC1, BCL2L12, NR2F6, CSE1L, SFSWAP, G3BP2, HBEGF, NADSYN1, GSN, GIGYF1, CDC42EP3, MED16,
CSTF2T, KCTD2, RBM14-RBM4, PDCD7, U2SURP, EIF1AD, NME6, EIF3B, KLC4, TUBB6, TEF, DDX11, CSDC2, CISD3, IFNAR1, JUN, TUBA3C, SON, TBC1D2, TLE3, UMPS, TRAPPC1, MRGBP, VGLL4, TP53RK,
APOLD1, HYLS1, TPGS1, NAT10, E4F1, ZFYVE26, CCAR2, FOXO6, NDUFAF8, NUDT16L1, RAB40C, GAR1, AURKB, CDC34, KIF2C, MIDN, RNPS1, DENND5A, FHL2, MAGEA12, MTLN, MRPL46, ITPA, KNSTRN, PNMA6A,
TXLNA, SLC1A5, TMEM127, PISD, TOE1, RNF121, KRT80, RNF8, DAXX, PPIF, ZMAT5, CHMP1A, ZNF446, PSMB5, TBP, EXOC3, HSPB8, TMEM160, WWP2, GTF3C5, JMJD7-PLA2G4B, DCTN5, SOX4, COG2, TRIB3,
ANKHD1-EIF4EBP3, ZNRD2, DGKD, TNIP2, SKA1, PACSIN2, ASF1B, NTHL1, KDM1A, STIL, BUB1B, DCTPP1, POLDIP3, TSEN34, ZNF410, HOXC11, DENR, RNF138, FBXL18, SRSF3, BRD8, NOLC1, ACOT2, STX5, CPTP,
ASB1, EXOSC2, NAB2, MAGEA1, LZTS2, HSPBP1, TTF2, CNBD2, DYNLL2, PUS1, SLC29A2, MRPS18A, PLEKHO1, ATXN2, ABTB1, BIRC5, TXNL4B, PRR5L, CDAN1, CIAO1, DDIT3, ADNP, TOP3B, SPRYD4, DAG1,
PMM1, GEMIN4, EHD2, NRBF2, B9D2, NRF1, COMMD4, TMEM222, TELO2, ZNF691, SIN3A, SPHK1, WDR46, MCAT, SHISA5, TMEM41A, RBBP6, TUBG1, TRIM27, GUF1, ARHGEF40, AIFM1, TTI1, SUPT16H, RXRB,
YWHAH, DDAH2, DIPK1B, NACC2, HBP1, CHERP, EXOSC6, FEN1, OPA3, CDPF1, ARFGAP1, SAFB2, MVD, NCBP2AS2, PMEPA1, DEXI, SLC66A2, LBX2, PNMA1, YPEL3, YIPF5, AAR2, SEC16A, SNAP47, JPT2,
BIK, MGAT5, LAGE3, IP6K1, B3GALT6, DHX8, CUEDC1, CEP89, PCBP1, LMNA, MRPL49, ZC3H3, TSC22D1, RSL1D1, METTL23, STARD7, FKBPL, RBM23, BOK, POMT1, SOX17, SETD1A, RNF40, SMAD6, MRPL55,
CNOT11, TMEM250, ADAMTS12, NUDT2, MRPL38, ARFRP1, UBE2J2, GTF3C1, PLK3, TXNRD1, SLC1A4, HSDL1, TBC1D14, TRIM32, MAGED1, MED19, PTGES2, RTN4R, NT5C, SEMA4C, SACK1H, PIP4K2A, TNFRSF12A, ABCF1, SV2A,
CBX8, SLC31A1, AHNAK2, ATP6V0B, MED11, PIGC, RIPK1, TRMT2A, MKS1, KIF18B, SLC35A4, FAM193B, IFT38, ASPHD2, LFNG, DOHH, SLC25A28, MIER2, TWF2, CDK5RAP1, MMACHC, DHRS13, SLC35C1, RBBP5, MIA3,
WAPL, NOL11, SMAD3, ZNF48, CEBPB, DDX54, TINF2, UBIAD1, METTL4, FASTKD4, EEPD1, BET1, SLBP, MAP1S, GJD3, MRPL17, SNRPB, REXO4, TRIM5, IVNS1ABP, ST3GAL4, RELA, P3H4, ZNF384, EID2B,
HOXC13, TRIM3, MRPS18B, CCNJL, TTF1, PBDC1, BRD2, MTFP1, JOSD2, SUPT20H, TRAPPC4, ORAI1, FBXL15, CYTH1, SMAD5, GALK1, TOMM70, HMX2, PINX1, VPS37C, TSPYL5, STK11, SRP68, ARL4D, OSER1,
TTC5, POLR3D, TRAPPC12, MPLKIP, VPS28, EPOR, ASAP1, BRD3, PAFAH1B2, ZFYVE27, CINP, SPECC1L, EZHIP, RGS19, CNDP2, TEDC2, CCNB1, TEX264, FAM174C, LDLRAP1, PLK2, POLR3K, RNF5, ABHD4, KCNC4,
IKBKB, MXD3, SURF6, FBXO9, LTV1, FDFT1, CTR9, ZNF394, SNX9, DGAT2, TARDBP, CD2BP2, CPT2, TTLL12, MRM3, HSH2D, ZNF207, PANK4, PLCG1, UBN1, ST6GALNAC5, CTU1, AKIRIN1, TRRAP, ALAS1,
MDFI, ZBTB45, THOC6, RHNO1, TCF7L2, LUC7L, PRKD2, MID1IP1, EHD1, POM121, CDIP1, TUBD1, HAX1, PHETA1, BORCS5, MVB12A, TEX10, CALM2, COX14, BRD3OS, SLC2A1, RNF19B, CDK1, INTS11, USP5,
STRADA, CBX4, ARHGEF7, RANBP3, NDEL1, CCDC97, LAMA5, SUPT4H1, SYTL3, CASTOR1, RUNX1, TLE1, CRADD, ECI1, LRRN1, CRYBG2, ARHGEF26, AMDHD2, SMIM8, ATF6, HINFP, PIMREG, TMEM186, ATXN7L3B, FOXJ2,
MOB4, MAPK12, SS18L2, RIPOR1, MCM7, LRIG3, BLCAP, SLC22A17, BAZ1B, SNX21, GOLPH3L, BYSL, YJU2, SCRN2, MAB21L4, SMPD1, CKAP5, CENPO, ZNF574, RAB7B, ELFN1, SLC7A5, HGH1, CMTR1, KAT6A,
FOXS1, WNT11, ASPSCR1, DDX5, FOSL1, MTMR14, HOOK2, CKS2, DKC1, MGRN1, CNOT9, EIF5, DOLPP1, RUNX2, RSPRY1, DHX30, MRPS23, SFR1, CCS, XPO6, SLC33A2, MADD, KHNYN, UBE2Z, HDAC5,
TBC1D13, UBL4A, UNKL, CEP85, MAPK14, RTF1, AAMP, TMEM185B, SAYSD1, CCDC24, E2F1, XBP1, GAS2L1, HIF1AN, MLLT6, NBEAL2, ZNF7, COL1A1, STAT2, ANKRD16, COQ8A, LSR, C11orf71, MRPS7, SVBP,
AURKC, TSC22D4, RING1, TRIM47, CCNA2, UBC, ZNF281, ADORA1, DSN1, SEMA7A, PIAS1, NOTCH2NLC, TSSC4, NKX2-5, NAA60, HDGFL2, RAD9A, GATAD1, PSPH, RITA1, TM2D2, HMGCR, CDCA5, PRKRIP1, UTP11,
STARD3, SS18L1, COA7, GINS4, PDCD10, FUZ, RAB9A, MTERF1, EIF4G3, EAPP, UBAP2L, YLPM1, DPH3, NCBP2, JMJD4, ULK1, RNASE3, SYNPO, PRRC2A, POLE, ATP6V0D1, PWP2, CNOT1, KDM4B, MOGAT2,
WNT5B, PRDX1, FJX1, TRA2B, NSMCE3, AQR, MON1A, FOXD1, TUBB2A, STARD8, GATAD2B, ENC1, TYW2, CREB3L1, SHB, SIK3, KLHDC3, ZMYND8, NCOA5, SRSF2, PICK1, CHAF1A, CHST12, EXO5, UQCC2,
STIP1, TAOK1, ZNHIT1, SDR42E1, TBC1D16, NFIL3, TLN1, FAAP100, NOL3, PIP5K1A, TNRC6B, TENT5B, SDR39U1, C21orf91, DHODH, TSEN54, PPM1F, WASHC1, PDK2, FUS, LETM1, SEPTIN5, NDUFS7, MED8, FAM222B,
RHOF, MAGEA3, S100PBP, RBM10, RMI2, WNT6, BCL11A, MFN1, SLC25A32, VPS18, LOC102724023, FAM32A, TAB1, THOP1, ARHGEF11, SPATA2L, FBXO44, PHC2, MICOS13, RPL10L, QTGAL, RMND5B, TMEM214, RNF25, TRUB2,
ST20-MTHFS, TCF15, NCDN, PIAS4, SMURF2, FSTL3, ROGDI, MAPK7, ACTR5, PYDC1, ZNF747, VMA12, STX16, CDKN2C, C8orf58, MKNK2, PPP1R26, TNFAIP1, PPID, KIF20A, RTF2, PIDD1, LRRC47, SS18, WDR48,
EEF1A2, SLC19A1, POLR1A, PTPN21, ZCCHC17, MOV10, UBE2K, CCDC107, C1QTNF2, DNAJC5, PELO, ACYP2, RUFY1, CTC1, LONP1, PPP4R3A, PPP2R2A, NR2C2AP, MICALL2, FAM47E-STBD1, SH3RF3, LRPAP1, CHURC1-FNTB, LRRC20, PTPN1,
C19orf73, HNRNPF, SPSB1, BAG2, DNAJC11, MED4, PCYT2, SH3BP5, OVCA2, TXNDC11, MTFR2, NECTIN2, SIVA1, DDHD1, PPRC1, DDX55, ZMIZ1, LRRC59, NEU3, DNMBP, DHRS7B, SNX11, PRELID3A, SMCR8, KDM4A,
MED29, TRIM26, RDH13, GPX8, SRP54, PLEKHO2, DIAPH1, CCDC9B, BLM, RETREG3, PWWP2B, PDCD11, TIPE1, SLC66A1, PXMP4, NFYC, PRCC, ZNF404, WRAP53, GINS1, CPA5, TRAPPC3, SCAMP2, PRKAG1, NSUN4,
TMEM115, SLPI, KIAA0232, TAOK2, TOX4, CNPY4, VAPA, ZNF766, WDR74, ADGRE5, CCDC71, KCTD14, TTC1, BCS1L, HOXB13, SMCHD1, TRIP10, SERPINH1, MYO9B, NUP153, BPTF, CTDSP1, GTF2B, FDX2, CASKIN2,
PRPF31, SERTAD3, SLC35A5, ZNF133, VPS45, PIH1D1, VAC14, PRMT2, FEM1C, NAGLU, RAD54L, SALL2, PHLDB2, PLXNB2, ADGRD1, TREX1, L2HGDH, HUNK, SIRT7, IMPDH1, SYNCRIP, ZNF326, ZBTB42, TOR1AIP2, ASXL1,
SMARCAD1, NIF3L1, ENDOD1, ARMCX3, STX4, DLC1, HMGB2, LMBR1L, RNMT, RBM12, CERK, CLTC, ZNF3, ZBED8L, PIAS3, MICU1, KRIT1, BUD13, ZNF768, TBC1D24, FAM111A, LACTB, FNDC4, SNAPIN, SMARCA4,
DPCD, FLAD1, GLS2, TMEM121, CHCHD4, AHNAK, HERPUD2, HPS4, SUCO, INSIG2, MTF2, ABCB9, BAK1, STK11IP, ARHGAP35, IFRD1, SHQ1, STK17B, COIL, SPATS2, GTF3C4, RBM38, USP7, GNE, KPNA2,
SCHIP1, COLEC12, HSPB2, GREM1, GPT2, ZFP64, PPP1R9B, RLIM, FOSL2, HSPB1, R3HCC1L, PLEKHG2, APPBP2, TIGD5, C2orf68, LDB2, CLCN7, ZBTB22, NUP98, UBE2O, ALKBH3, OCEL1, TTPAL, PIKFYVE, FIS1,
ATXN7L2, ANAPC7, DAGLB, TRO, SLC20A1, MYORG, GLB1L, SOX12, JTB, TRIAP1, PEF1, LYPD1, PKMYT1, AMIGO2, ANXA6, PECR, TEAD4, LDLRAD4, CCDC22, DDX3X, CREB3L4, TIMM13, CDC42EP2, TUFT1, MTMR3,
ELF2, RNF220, SNAPC4, RBM48, TMEM97, THEM6, DSTYK, ZSCAN32, MAP3K14, USP1, CPSF4, PUDP, CCNF, USP25, CCDC32, SH3D19, RNF216, PXDC1, EHD4, WDR33, ZNF584, NBR1, PFKFB4, MTHFR, RAP2B,
ANKRD50, EDC4, TEFM, ILKAP, NAP1L4, MN1, VRK3, DTNBP1, INKA2, CCHCR1, RPS14, COA1, ARID5A, IKBKE, ADORA2B, COX19, PTP4A3, AJUBA, NCAPH2, PPIL1, SMURF1, PHLDB1, RSAD1, LYRM2, ERCC6L2,
ADNP2, RBM8A, C19orf25, PAOX, SETDB1, WDR62, RAB3GAP1, BAIAP2, TTLL4, ELP6, CDC25A, STARD10, MED25, TEPSIN, EGFLAM, LIN9, SRSF4, TK2, MAVS, LRRN2, ZNHIT6, DDX56, PPFIA1, MOB3A, OSBPL2,
NUDT19, C12orf43, ZNF32, REST, POLR1B, PSME4, ZNF473, APH1B, ARCN1, AMOTL1, RNF187, SETX, LPIN1, KIF3A, ACIN1, IQCC, GLI2, PTRH2, NSMF, TTC23, HMGXB3, RRP12, BCL7B, GNL3, DECR2,
SELENOO, SRR, TMUB2, FOXP4, NCAPD2, HR, DNAJC1, USP20, SRSF6, TMEM268, DHX35, MED24, BRICD5, EIF3J, KANK1, GPRIN1, SLC39A11, ZNF598, KLC3, WDR26, USP35, NIPBL, POLD4, RAD51, PPP4C,
HRCT1, GPATCH11, G2E3, MAP3K4, ERAL1, ACSF3, FANCA, PPCDC, EXOSC3, RPS6KA1, AGPAT2, RNF4, MASTL, CDC27, TLNRD1, NCAPH, DOT1L, C1QTNF12, DDX52, RNASE12, PPIL2, PKD1, HDDC3, TBKBP1, ZDHHC16,
RETREG2, MAGEA11, PDLIM1, PLCE1, WDR70, CYTH3, CHTOP, SEPHS2, THAP8, PRPF38A, BANP, PPP1R10, MRPL54, USP47, PGF, BATF3, OGA, WAC, DNAJB2, IPPK, CCDC80, FAT1, KRT75, PLEKHG4B, PHLPP1,
TOR1B, TMEM271, ARFGAP2, IGSF9, ZDHHC12, ARSI, SPG7, RCC2, ASMTL, ESYT1, NT5C2, SERPINB8, PPP2R5B, MAT2A, PURB, MAPKAPK2, PDE4A, ANAPC11, GFOD1, PAFAH1B1, MEX3A, COMMD7, C11orf68, SCX, FASTKD5,
WIPF1, EGR1, GPRC5C, ESCO2, DPEP3, MED15, CTDP1, FLT3LG, PHF20, POLR3C, BTG2, DHX37, FAM50A, KIF23, SSC4D, TUT1, PNRC2, DYRK2, STAM2, ANP32A, IER5, CDK12, SSBP2, ZC3H18, WFS1,
THADA, DCLRE1B, MPP2, NEURL1B, ZSCAN29, STX18, SNX2, RGS12, NANP, COMMD2, C6orf89, RBM7, MRTFA, ATAD5, MRPS10, EDN2, SCYL1, PMF1-BGLAP, EP300, ISCA1, DEPDC5, WEE1, COG4, UNC119B, BORA,
MINDY4, KCTD10, IGF1R, PRAG1, SLC16A1, UBAP2, RAD51D, SOX13, ORC6, PPP2R2D, GGA1, CCDC134, JARID2, PIGV, MAPK8IP3, CLDN15, HOXA7, ZDHHC5, HEXIM2, CDCA2, SLC38A10, MUC1, KLHL12, RCCD1, TOMM34,
CARD19, TBC1D10A, DPH2, FBXO5, RBM28, CDK5R2, ZNF830, CCDC126, MPHOSPH9, TRMT10C, FANCC, RMDN3, CLUH, RIOX1, USP6NL, TIGD2, IDH2, SQLE, BMPR2, MAP3K3, THAP4, NUDT18, POGZ, SF3B3, ATG13,
ERI3, RAB3GAP2, ZNF516, CLTA, MRPS14, GLOD4, MFSD2A, FAM168B, VPS37B, CAPN5, ZNF346, DDX23, MMP14, HPS6, REEP4, CRAMP1, SATB2, SLC10A3, TRIB1, ANKRD52, CXXC5, NXF1, FAAP24

Gene list: AA-58-FJ71_10uM
Dose=10uM, Staurosporine, Signal transduction modulator;Protein Kinase C (PKC) Inhibitors targeting CAMK2B, CAMK2G, PRKACA, PRKACB, PRKACG, PRKCG, PRKCH, PRKCI, PRKCZ, MAPK7, MAPK12, CCNA1, MAPK15, MAPK6, MAPK4 (Novartis, 44259)
Link: https://pubchem.ncbi.nlm.nih.gov/compound/44259
